# CPC008 A375 6H-BRD-K76079827-10.0

Organism: Homo sapiens
Source: Enrichr library LINCS L1000 Chem Pert
Set type: genes differentially expressed after treatment with a drug or compound
Resource: https://clue.io/

Up-regulated or higher (10):
- AGRN (agrin)
- ANGEL2 (angel homolog 2)
- ARTN (artemin)
- ASB4 (ankyrin repeat and SOCS box containing 4)
- ATXN7L1 (ataxin 7 like 1)
- CAV1 (caveolin 1)
- CIB2 (calcium and integrin binding family member 2)
- ERG (ETS transcription factor ERG)
- HMGN2 (high mobility group nucleosomal binding domain 2)
- MAVS (mitochondrial antiviral signaling protein)

Down-regulated or lower (22):
- ACKR4 (atypical chemokine receptor 4)
- ADCK2 (aarF domain containing kinase 2)
- ADD3 (adducin 3)
- AMDHD2 (amidohydrolase domain containing 2)
- BCAR3 (BCAR3 adaptor protein, NSP family member)
- BCKDHB (branched chain keto acid dehydrogenase E1 subunit beta)
- CAPN1 (calpain 1)
- CCDC30 (coiled-coil domain containing 30)
- CHL1 (cell adhesion molecule L1 like)
- COPS7B (COP9 signalosome subunit 7B)
- ESRRA (estrogen related receptor alpha)
- FYN (FYN proto-oncogene, Src family tyrosine kinase)
- IGHM (immunoglobulin heavy constant mu)
- KLHL26 (kelch like family member 26)
- KLK13 (kallikrein related peptidase 13)
- MAP3K4 (mitogen-activated protein kinase kinase kinase 4)
- NALF2 (NALCN channel auxiliary factor 2)
- NAXD (NAD(P)HX dehydratase)
- NPR1 (natriuretic peptide receptor 1)
- NRIP3 (nuclear receptor interacting protein 3)
- SLC25A13 (solute carrier family 25 member 13)
- SLC27A3 (solute carrier family 27 member 3)
